Set: CPC006 HT29 24H-tl hras26 brd-k01877528-10.0
Species: Homo sapiens
Database: Enrichr library LINCS L1000 Chem Pert
Set type: genes differentially expressed after treatment with a drug or compound
Resource: https://clue.io/

Up-regulated or higher (53):
ADH5 AKR1C1 ALDOB ANKRD12 APOC4 ARID5B ASGR2 ASRGL1 BCKDK BET1 C5 CACNB2 CASKIN2 CASP6 CCDC144A CCL25 CD81 CDC14A CDH3 CDHR1 CEP135 CEP76 CLDN7 CLN3 DCAF11
DDX18 DMAC2 DTL EDA EP300 ERGIC3 ERLIN1 GAPDH GREM2 GTF2H2B HSPH1 HUS1 IGHM ITGB5 LOXL1 MAIP1 MPC2 OSGIN1 PLS1 PMM2 POLD4 POP4 PROS1 PSMA7 PTK2B
SMC1A TMEM267 VAV3

Down-regulated or lower (23):
- ACKR4 (atypical chemokine receptor 4)
- ASMT (acetylserotonin O-methyltransferase)
- ATP2A3 (ATPase sarcoplasmic/endoplasmic reticulum Ca2+ transporting 3)
- ATP6V0A1 (ATPase H+ transporting V0 subunit a1)
- AURKA (aurora kinase A)
- CDC16 (cell division cycle 16)
- CEP85 (centrosomal protein 85)
- CREBBP (CREB binding lysine acetyltransferase)
- DCAF8 (DDB1 and CUL4 associated factor 8)
- EXT1 (exostosin glycosyltransferase 1)
- GFI1B (growth factor independent 1B transcriptional repressor)
- HAVCR1 (hepatitis A virus cellular receptor 1)
- HTR2C (5-hydroxytryptamine receptor 2C)
- HTR3A (5-hydroxytryptamine receptor 3A)
- ITIH3 (inter-alpha-trypsin inhibitor heavy chain 3)
- MPP3 (MAGUK p55 scaffold protein 3)
- NUP188 (nucleoporin 188)
- OR7A5 (olfactory receptor family 7 subfamily A member 5)
- OXCT1 (3-oxoacid CoA-transferase 1)
- SLC26A1 (solute carrier family 26 member 1)
- SYNRG (synergin gamma)
- TDRD3 (tudor domain containing 3)
- TMT1A (thiol methyltransferase 1A)
